Organism: Mus musculus
Source: Enrichr library RNAseq Automatic GEO Signatures Mouse
Set type: genes differentially expressed between conditions of a GEO RNA-seq study

Up-regulated or higher (250):
Pdlim5, Map3k20, Tmtc1, Zdhhc14, Smad7, Sqstm1, Baz1a, Dpysl3, Cdkn1a, Yod1, Rpp38, Ipo5, Ubr3, Adprhl1, Cd44, Hnrnpa3, Wdfy1, Gm10097, Lif, Col12a1, Psme3ip1, Ccn2, Morc3, Blk, B4galt1,
Igf2bp2, Cttnbp2nl, Man1a, Eif4g3, Spcs3, Osmr, BC005537, Clu, Arid5a, Lrp8, Rcan1, Nucks1, Bicdl2, Klhdc7a, Srxn1, Piezo1, Rtn4, Stk35, Gm14226, Thoc6, Wasl, Tpm2, Cul4a, Ptprn, Tnc,
Gria3, Ppp1r3c, Prkab2, Hnrnpm, Ltbp2, Mdm2, Zfp516, Flnc, Smc3, Postn, Jun, Otud1, Hspb1, Nes, Cavin4, Il10, Ifrd1, Bcl2, Ier3, Sbno2, Mcmbp, Septin1, Inka2, Gnao1, Fancc,
Ahnak, Gm11490, Col8a1, Myh10, Dglucy, Kansl2, Habp2, Ell2, Srarp, Prune2, Rpl10a, Sox11, E2f3, Arhgap23, Slc6a6, Thbs1, Plxna1, Zfp568, Aen, Pprc1, Ahnak2, Casq1, Slc30a5, Prox1, Sri,
Frmd8, Shroom3, Smim10l1, Plcd3, Ankrd10, Tmem79, Fbxo40, Rrp12, Mapk4, Ca9, Igsf9b, Xirp1, Brd2, Bcl6, Dcun1d3, Ubxn4, Rras2, Plk2, Rapgef1, Brf1, Syt12, Hsp90aa1, Cnst, Irs2, P3h2,
Ier5, Kalrn, Myoz1, Itga5, Dlgap4, Thbs4, Gna13, Hand2, Zdhhc13, Neb, Polr2a, Mybl1, Apaf1, Zc3h4, Map1b, Adamts20, Hspb8, Zmat3, Kif5b, Srsf1, Pdlim3, Atf1, Atf4, Tln1, Polr1d,
Atf5, Syk, Abcb4, Kcmf1, Ankrd1, Ppp1r15a, Klf6, Adamts1, Nop2, Fahd1, Bhlhe41, Cdkl3, Fat1, Senp3, Hexim1, Col7a1, Amot, Phlda1, Slc12a4, Stk11, Mat2a, Gars1, Nppb, Myh9, Vmp1,
Zfp36, Cep170b, Hspa1a, Mafk, Cyb561, Nrap, Spon1, Trib1, Hspa1b, Drc3, Trp53inp1, Msn, Rasl11b, Nme1, Abra, Raph1, Dnajb4, 1110002E22Rik, Tbx22, Myc, Nol8, Smad1, Tob1, Hbegf, Aopep,
Arhgef39, Tex13b, Hspb7, Slc19a2, Btg2, Zfp697, Isg20, Atxn7l3b, Phyhip, Prdm2, Ezh2, Pakap, Kif5a, Utp3, Azin1, Abcg2, Sulf2, Mllt11, Slc1a2, Cryab, Atf3, Synpo2l, Gask1b, Fhl1, Xirp2,
A930033H14Rik, Resf1, Wdr1, Rnf169, Plcd1, Tent5a, Enah, Ppm1e, Ccn1, Ddb1, Uck2, Otulin, Arid5b, Clic5, Ppp1r10, Tcea1, Rfx7, Mtcl2, Arpc5, Synpo, Efnb2, GM10718, Sms, Arid1a, Muc5b

Down-regulated or lower (250):
Abcc8, Abcc9, Ablim2, AC109138.1, Acaa1a, Acad11, Acadm, Acot11, Acot4, Acta2, Adamts7, Adar, Adhfe1, Adra1a, Aldh5a1, Anapc5, Ankrd26, Anks1, Aptx, Arhgef19, Arl13a, Asb14, Atm, Atp11a, Atp1a2,
Atp2a2, Auts2, Bcas3, Bod1l, Bri3bp, Camk2a, Carmil3, Carns1, Ccdc171, Ccdc191, Ccpg1, Cdk17, Cdk6, Celsr3, Ces1d, Chd8, Cilk1, Ckm, Clasp1, Clasp2, Cmtr1, Cntrl, Coq8a, Coq9, Cpeb3,
Cracr2a, Cramp1, Crocc, Cyp4f13, Czib, D2hgdh, D3Ertd751e, Dennd1a, Depdc5, Dhrs7c, Dhx35, Dis3l, Dpf3, Dram1, Ech1, Hlf, Epn3, Erbb4, Fam149b, Fam53b, Fn3k, Fsd2, Gcc2, Glt28d2, Gm14296,
Gm14391, Gm17229, GM17428, Gm38393, Gm4631, Gpatch8, Gpt2, Gramd1b, Gtf2i, Gtf3c2, H6pd, Hrc, Hspa12a, Icmt, Ifnar1, Igbp1, Igdcc4, Igsf8, Ints1, Ints7, Ipo8, Iqcc, Ivd, Kcnd2, Kcnh2,
Kcnip2, Kcnn2, Kcnq1, Kif16b, Klf15, Krabd3, Kyat1, Lama3, Lama5, Ldhb, Lgals4, Lgr6, Lifr, Lmf1, Lrba, Lrrc1, Lrrtm3, Lrtm1, Lsp1, Lyrm9, Mccc1, Mcm3ap, Mdm4, Metap1d, Mlh1,
Mlh3, Mogat2, Mrps5, mt-Nd5, Mthfsl, Mtx3, Myh7b, Mylk3, Myo5c, Myom2, Nceh1, Neo1, Nfyc, Nnt, Nod1, Nr3c2, Nrbp2, Nsmaf, Numa1, Odf2l, Ogdhl, Oplah, P2ry14, Pcdhga1, Pcdhgb2,
Pcmtd2, Pde1c, Pde4a, Pdk2, Pex19, Pfkm, Phkb, Pigb, Pigk, Pigq, Pik3r4, Pitpnc1, Pkig, Plekha5, Plekhh1, Plxnb1, Ppargc1a, Ppfibp2, Ppip5k2, Ppp1r9a, Ppp4r1l-ps, Prkdc, Prodh, Ptdss2, Tep1,
Pxdn, Qtgal, Ralgapa1, Rbbp5, Rbl2, Rnf207, Rogdi, Rpgr, Sbf2, Scaper, Sec31b, Setbp1, Aig1, Sirt3, Slc25a19, Slc27a1, Slc36a2, Slc38a3, Slc47a1, Smarcd1, Smtn, Sned1, Snx27, Sort1, Srek1ip1,
Stard8, Stc2, Stx16, Syde2, Syngr1, Syt7, Szt2, Tacc2, Tatdn3, Tbc1d22b, Tbc1d31, Tbcd, Tet1, Tfdp2, Tfpi, Thap3, Tle2, Tln2, Tmem181a, Tmem181b-ps, Tpd52l2, Trub1, Ttc12, Ttc5, Ttll5,
Ulk2, Ush1c, Vps13b, Vps13c, Wdr11, Wdr35, Wdr46-ps, Whrn, Wnk2, Xntrpc, Zer1, Zfand1, Zfp1006, Zfp14, Zfp329, Zfp369, Zfp512, Zfp536, Zfp612, Zfp950, Zfyve26, Zmiz2, Zmym3, Zscan26, Zswim9

Gene list: Mof Acetyl Transferase Respiration GSE77784 1
Study: GSE77784
